CPC002 VCAP 6H-fenbendazole-10.0
Homo sapiens, Enrichr library LINCS L1000 Chem Pert

Set type: genes differentially expressed after treatment with a drug or compound
Resource: https://clue.io/

Up-regulated or higher (17):
ZNHIT6 DAXX CAD LDHC DPF2 CAT UTP25 DUOX2 IL16 ZNF783 MELK ZNHIT2 ZNF79 PRKG1 GNL3L CACYBP EPB41L1

Down-regulated or lower (30):
- CDC23 (cell division cycle 23)
- TMEM230 (transmembrane protein 230)
- CLU (clusterin)
- ENSA (endosulfine alpha)
- CDKN2D (cyclin dependent kinase inhibitor 2D)
- ENDOU (endonuclease, poly(U) specific)
- EP300 (EP300 lysine acetyltransferase)
- CAPG (capping actin protein, gelsolin like)
- CD81 (CD81 molecule)
- DDR1 (discoidin domain receptor tyrosine kinase 1)
- NKAPD1 (NKAP domain containing 1)
- CEP68 (centrosomal protein 68)
- ABI2 (abl interactor 2)
- CDK2 (cyclin dependent kinase 2)
- FEZ2 (fasciculation and elongation protein zeta 2)
- CALM1 (calmodulin 1)
- CDC14B (cell division cycle 14B)
- AKR1C1 (aldo-keto reductase family 1 member C1)
- ENPP1 (ectonucleotide pyrophosphatase/phosphodiesterase 1)
- CDHR1 (cadherin related family member 1)
- EID1 (EP300 interacting inhibitor of differentiation 1)
- GYG2 (glycogenin 2)
- DECR1 (2,4-dienoyl-CoA reductase 1)
- AURKA (aurora kinase A)
- MPC2 (mitochondrial pyruvate carrier 2)
- ATF7IP (activating transcription factor 7 interacting protein)
- ANKRD12 (ankyrin repeat domain 12)
- COL9A3 (collagen type IX alpha 3 chain)
- CASKIN2 (CASK interacting protein 2)
- CLN3 (CLN3 lysosomal/endosomal transmembrane protein, battenin)
